Organism: Homo sapiens
Source: Harmonizome dataset NIBR DRUG-seq U2OS MoA Box Gene Expression Profiles
Set type: drug perturbation
Association: gene-drug perturbation associations by differential expression of gene following drug perturbation
Measurement: gene expression by RNA-seq

Increased expression (2):
- HHATL (hedgehog acyltransferase like)
- SPCS1 (signal peptidase complex subunit 1)

Set: BC-01-JL64_0.01uM
Dose=0.01uM, Calcimycin (Novartis, 11957499)
Link: https://pubchem.ncbi.nlm.nih.gov/compound/11957499
